BRD-K01896723_2-morpholino-N-((5-nitro-1H-benzo[d]imidazol-2-yl)methyl)-9-(thiophen-3-yl)-9H-purin-6-amine_HT29_6.0_h_10.0_um
Homo sapiens, Harmonizome dataset LINCS L1000 CMAP Signatures of Differentially Expressed Genes for Small Molecules

Set type: small molecule perturbation
Association: gene-small molecule associations by differential expression of gene following small molecule perturbation
Measurement: gene expression by L1000 assay

Increased expression (70):
- AEBP1 (AE binding protein 1)
- COL10A1 (collagen type X alpha 1 chain)
- GATD3 (glutamine amidotransferase class 1 domain containing 3)
- COL6A1 (collagen type VI alpha 1 chain)
- IFITM1 (interferon induced transmembrane protein 1)
- EIF5A (eukaryotic translation initiation factor 5A)
- TUBA1A (tubulin alpha 1a)
- PRKAR2B (protein kinase cAMP-dependent type II regulatory subunit beta)
- MXRA5 (matrix remodeling associated 5)
- RUBCNL (rubicon like autophagy enhancer)
- TPD52 (tumor protein D52)
- SPARC (secreted protein acidic and cysteine rich)
- MMP11 (matrix metallopeptidase 11)
- MT1M (metallothionein 1M)
- TNNT1 (troponin T1, slow skeletal type)
- POLR2E (RNA polymerase II, I and III subunit E)
- ALOX5 (arachidonate 5-lipoxygenase)
- H2BC5 (H2B clustered histone 5)
- NREP (neuronal regeneration related protein)
- RPRD1A (regulation of nuclear pre-mRNA domain containing 1A)
- CLIC5 (CLIC family member 5)
- IGFBP5 (insulin like growth factor binding protein 5)
- ASPN (asporin)
- TMEM176B (transmembrane protein 176B)
- TNNC1 (troponin C1, slow skeletal and cardiac type)
- FOS (Fos proto-oncogene, AP-1 transcription factor subunit)
- HLA-DQA1 (major histocompatibility complex, class II, DQ alpha 1)
- TNFSF10 (TNF superfamily member 10)
- BSG (basigin (Ok blood group))
- PLPBP (pyridoxal phosphate binding protein)
- ADD3 (adducin 3)
- ST6GALNAC2 (ST6 N-acetylgalactosaminide alpha-2,6-sialyltransferase 2)
- MT1F (metallothionein 1F)
- GPM6A (glycoprotein M6A)
- LUM (lumican)
- CD177 (CD177 molecule)
- COL1A2 (collagen type I alpha 2 chain)
- FLOT1 (flotillin 1)
- ATF3 (activating transcription factor 3)
- CTSZ (cathepsin Z)
- 1060P11.3
- COL3A1 (collagen type III alpha 1 chain)
- SCARB2 (scavenger receptor class B member 2)
- MAGT1 (magnesium transporter 1)
- EGR1 (early growth response 1)
- EFHD1 (EF-hand domain family member D1)
- PSPH (phosphoserine phosphatase)
- MMP9 (matrix metallopeptidase 9)
- LTA4H (leukotriene A4 hydrolase)
- PFKM (phosphofructokinase, muscle)
- IER3 (immediate early response 3)
- FGFR3 (fibroblast growth factor receptor 3)
- COXFA4L2 (cytochrome c oxidase hypoxia associated subunit FA4L2)
- PLAT (plasminogen activator, tissue type)
- DCN (decorin)
- RGS10 (regulator of G protein signaling 10)
- ALDH5A1 (aldehyde dehydrogenase 5 family member A1)
- CETN2 (centrin 2)
- PADI2 (peptidyl arginine deiminase 2)
- SLC26A2 (solute carrier family 26 member 2)
- LEF1 (lymphoid enhancer binding factor 1)
- TMSB15A (thymosin beta 15A)
- TIMP3 (TIMP metallopeptidase inhibitor 3)
- SPINT2 (serine peptidase inhibitor, Kunitz type 2)
- WARS1 (tryptophanyl-tRNA synthetase 1)
- MME (membrane metalloendopeptidase)
- ME2 (malic enzyme 2)
- VIM (vimentin)
- PODXL (podocalyxin like)
- DNAJC10 (DnaJ heat shock protein family (Hsp40) member C10)

Decreased expression (150):
ABCF3, ACBD3, ADNP, AKR1B10, AKR1C2, AKR1C3, ATP1B1, AURKA, BMP4, BRIX1, CANT1, CCNA2, CCNF, CDC123, CDC20, CDC25A, CDC25B, CDC42EP4, CDCA4, CDK7, CDKN1B, CEBPA, CEBPZ, CHERP, CSNK1D,
CXCL14, CYP1B1, DBF4, DDX28, DDX39A, DHRS2, DKK1, DNAJB1, DNTTIP2, DUSP6, F5, FOSL1, FOXO1, FRAT2, FZD7, GABPB1, GATA2, GEM, GEMIN4, GPX2, GRWD1, GSPT2, GTPBP4, H2AX, HMOX1,
HOXA5, HSPA1A, HSPA6, HSPA8, HSPH1, IDI1, INPP1, ISG20L2, JADE2, JMJD6, JUND, KANK1, KEAP1, KIN, KLHL21, KLK10, KPNA2, LGALS1, MCL1, MCM10, MED17, METTL18, MTPAP, MYC, NAA38,
NET1, NFIB, NFKBIA, NGDN, NOL11, NOP16, NOP56, NOSIP, NQO1, NUFIP1, NUP62, NUP85, NUP98, NXT1, PARP2, PDE4B, PELO, PFKP, PLAGL2, PLIN2, PLK1, POLR1G, POP7, PPARG, PPRC1,
PTRH2, RAE1, RBM15, RGS2, RIN2, RIOX1, RNF139, RNF4, RPP38, RRAS2, RYBP, SACS, SASH1, SCAF8, SCAND1, SF3B4, SLC16A3, SLC20A1, SLC38A2, SLC61A1, SOX9, SPRY2, SUV39H1, TCERG1, TEX10,
TFPI2, TIMM9, TIPARP, TLE1, TM4SF4, TMEM11, TMEM70, TNFRSF1A, TNPO1, TOB2, TSC22D2, TSKU, TSPYL5, TWNK, TXLNA, UBAP2L, UMPS, USP22, WAPL, WDR43, WEE1, WIPF2, XBP1, YTHDF1, ZYX
